Organism: Homo sapiens
Source: Harmonizome dataset CMAP Signatures of Differentially Expressed Genes for Small Molecules
Set type: small molecule perturbation
Association: gene-small molecule associations by differential expression of gene following small molecule perturbation
Measurement: gene expression by microarray

Increased expression (100):
STAC, JRK, PLCB3, NDUFA2, UTP14A, CYP3A5, SMARCA2, SUPT20H, GTF2A1, EPS8L3, SLCO2B1, COQ7, IL1R2, RAD54L2, TMEM53, MLLT10, EFNA3, SIX1, CEP295, BCL11A, PPP1R7, RECQL5, PHLDB1, ARVCF, LEF1,
CTSZ, FADS2, NPEPL1, NHLRC2, RGS10, SPRYD7, EML3, CBL, RHEB, FILIP1L, RARG, HOXB2, PPFIA3, ATP9A, PMFBP1, SIRT5, DUSP9, SRSF1, SGSH, KIR2DS1, TRABD, ZNF227, SCAMP1, TIAM1, AP1S1,
TK2, DTNA, SEL1L, ANXA10, PARP3, CDK9, HMG20B, ZHX3, L3MBTL1, HIRA, GGA2, SUGP1, NAALAD2, OAS2, SMR3A, SCARB1, WNK1, KCNMB1, CORO1B, PTK6, IL6ST, CTNS, PRLH, COL9A2, CD58,
VPS13D, NINJ1, SLC46A3, CLTA, PIP5K1A, POLG, SEMA3B, CNTLN, ERN2, ICOSLG, PDE4DIP, CREB5, SEMA4C, KLHDC3, PRICKLE3, FUBP1, BICC1, MED14, DDX3X, DCAF7, PAIP2B, EDIL3, ZNF528, GM2A, LTC4S

Decreased expression (100):
- VWA1 (von Willebrand factor A domain containing 1)
- CYP20A1 (cytochrome P450 family 20 subfamily A member 1)
- FIRRM (FIGNL1 interacting regulator of recombination and mitosis)
- GDAP1 (ganglioside induced differentiation associated protein 1)
- SIPA1 (signal-induced proliferation-associated 1)
- ZBED1 (zinc finger BED-type containing 1)
- CDK3 (cyclin dependent kinase 3)
- ETV4 (ETS variant transcription factor 4)
- HDHD3 (haloacid dehalogenase like hydrolase domain containing 3)
- TUBA3C (tubulin alpha 3c)
- PCYT2 (phosphate cytidylyltransferase 2, ethanolamine)
- NUBP1 (NUBP iron-sulfur cluster assembly factor 1, cytosolic)
- SPATA2L (spermatogenesis associated 2 like)
- FAAP100 (FA core complex associated protein 100)
- RPAP2 (RNA polymerase II associated protein 2)
- PAFAH1B2 (platelet activating factor acetylhydrolase 1b catalytic subunit 2)
- TEAD3 (TEA domain transcription factor 3)
- BAHD1 (bromo adjacent homology domain containing 1)
- TNFRSF14 (TNF receptor superfamily member 14)
- PLD2 (phospholipase D2)
- FARP2 (FERM, ARH/RhoGEF and pleckstrin domain protein 2)
- NLRX1 (NLR family member X1)
- ALKBH4 (alkB homolog 4, lysine demethylase)
- ABCA11P (ATP binding cassette subfamily A member 11, pseudogene)
- PIGZ (phosphatidylinositol glycan anchor biosynthesis class Z (Gwada blood group))
- TMEM132A (transmembrane protein 132A)
- SLC35H1 (solute carrier family 35 member H1)
- TUBG2 (tubulin gamma 2)
- PHKG2 (phosphorylase kinase catalytic subunit gamma 2)
- ZFP36 (ZFP36 zinc finger CCCH-type)
- BIK (BCL2 interacting killer)
- ALS2CL (ALS2 C-terminal like)
- PCDHGB5 (protocadherin gamma subfamily B, 5)
- ENO2 (enolase 2)
- RNPEPL1 (arginyl aminopeptidase like 1)
- TAOK1 (TAO kinase 1)
- NECAP2 (NECAP endocytosis associated 2)
- DCLRE1A (DNA cross-link repair 1A)
- IFNAR1 (interferon alpha and beta receptor subunit 1)
- DDX31 (DEAD-box helicase 31)
- OCLN (occludin)
- UNKL (unk like zinc finger)
- CCDC9 (coiled-coil domain containing 9)
- CHMP6 (charged multivesicular body protein 6)
- IFT54 (intraflagellar transport 54)
- IFI35 (interferon induced protein 35)
- AMFR (autocrine motility factor receptor)
- IDI2-AS1 (IDI2 antisense RNA 1)
- CINP (cyclin dependent kinase 2 interacting protein)
- USP27X (ubiquitin specific peptidase 27 X-linked)
- MAGEF1 (MAGE family member F1)
- RNF31 (ring finger protein 31)
- HOXC13 (homeobox C13)
- CRYBB2P1 (crystallin beta B2 pseudogene 1)
- AMBRA1 (autophagy and beclin 1 regulator 1)
- UNC119 (unc-119 lipid binding chaperone)
- IL24 (interleukin 24)
- MRPS18C (mitochondrial ribosomal protein S18C)
- TOR4A (torsin family 4 member A)
- ZNF214 (zinc finger protein 214)
- ZNF611 (zinc finger protein 611)
- COG7 (component of oligomeric golgi complex 7)
- TRPM4 (transient receptor potential cation channel subfamily M member 4)
- CFAP44 (cilia and flagella associated protein 44)
- TMEM62 (transmembrane protein 62)
- P2RX5 (purinergic receptor P2X 5)
- DDX54 (DEAD-box helicase 54)
- EDC4 (enhancer of mRNA decapping 4)
- ZNF358 (zinc finger protein 358)
- CATSPERZ (catsper channel auxiliary subunit zeta)
- TAF15 (TATA-box binding protein associated factor 15)
- H2BC11 (H2B clustered histone 11)
- PDE12 (phosphodiesterase 12)
- ERCC2 (ERCC excision repair 2, TFIIH core complex helicase subunit)
- TIMM10B (translocase of inner mitochondrial membrane 10B)
- RHBDF2 (rhomboid 5 homolog 2)
- EEIG1 (estrogen-induced osteoclastogenesis regulator 1)
- JMJD4 (jumonji domain containing 4)
- ZNF692 (zinc finger protein 692)
- LRFN3 (leucine rich repeat and fibronectin type III domain containing 3)
- PC (pyruvate carboxylase)
- B3GNT2 (UDP-GlcNAc:betaGal beta-1,3-N-acetylglucosaminyltransferase 2)
- MN1 (MN1 proto-oncogene, transcriptional regulator)
- PARD6A (par-6 family cell polarity regulator alpha)
- SPTLC3 (serine palmitoyltransferase long chain base subunit 3)
- PRR7 (proline rich 7, synaptic)
- FPGS (folylpolyglutamate synthase)
- ZNF134 (zinc finger protein 134)
- RUSC2 (RUN and SH3 domain containing 2)
- SND1-IT1 (SND1 intronic transcript 1)
- ULBP2 (UL16 binding protein 2)
- GTPBP2 (GTP binding protein 2)
- GPRC5A (G protein-coupled receptor class C group 5 member A)
- LUC7L (LUC7 like)
- BRAF (B-Raf proto-oncogene, serine/threonine kinase)
- QTRT1 (queuine tRNA-ribosyltransferase catalytic subunit 1)
- TIMM50 (translocase of inner mitochondrial membrane 50)
- USB1 (U6 snRNA biogenesis phosphodiesterase 1)
- PAK3 (p21 (RAC1) activated kinase 3)
- ELP3 (elongator acetyltransferase complex subunit 3)

Gene list: terguride-6299
